# PNPLA6

Organism: Homo sapiens
Source: CM4AI KOLF21J CRISPRi Gene Perturbation Atlas, Harmonizome

Up-regulated genes (196):
ABCG5 ADGRE5 ADGRG7 AGRN AKNAD1 AKR1B10 APOA5 AQP2 ARHGAP36 ARHGEF40 ARID1B ARSF ASAH2 ASB4 ASCL1 AVPR1A B3GALT2 BIRC3 BTN1A1 C19orf67 C1GALT1C1L C1orf146 C1QTNF9 C2CD4B C3orf22
CACNG2 CATSPERH CBY2 CCDC27 CCNO CELF6 CEP131 CFAP100 CFAP119 CFAP276 CIMAP1B CLEC18B CLEC2A CLEC9A CNGB1 COL6A5 COX10 COXFA4L2 CPQ CSF3R CSTA CTAGE9 CTRB1 CUL2 CYP2D6
CYP2E1 DDO DIO3 DLX3 DMRTC1 DNAAF8 DRP2 DUSP29 ECHDC1 EDN1 EN1 EPHA10 ERICH6B FABP9 FAM187B FASTKD3 FBXL8 FBXO43 FNDC9 GATA5 GBP3 GLIPR2 GNA15 GNAT1 GNRH2
GOT1 GRAPL GRHL2 GRK7 H1-6 H1-8 H2BW2 HKDC1 HNF1A HSPA1L IFNE IGFL2 IL37 IL9R ITGBL1 KCNA1 KIAA1755 KLHL15 KLK7 KRTAP10-1 LCN1 LCT LGALS2 LPA LRRN4
LTF MBOAT4 MED9 METTL27 MIP MOGAT3 MORN5 MT1A MT1HL1 MTURN MYADM MYH7 MYL10 MYL9 NLRP10 NLRP5 NMUR2 NOVA2 NPFFR1 NT5C1A OLIG2 OPCML OR13H1 OR1D2 OR51T1
OR5V1 OR7D2 ORM1 PCDH7 PCDHGA3 PDZD11 PGM5 PGR PHOSPHO1 PJA1 PKNOX1 PLAAT1 PMP2 PNMA5 PNMA6F POPDC2 POU3F2 PPP2CA PRR18 PRTG PTGFR PTGS2 PTH RAB27B RESF1
RND2 RNF14 RPSA RRM1 SCN2B SELPLG SH3GL1 SLC22A16 SLC22A9 SLC25A41 SLCO1A2 SMIM22 SMIM23 SMIM35 SPATA22 SPINK1 SPINK4 SSU72L3 SSX1 SYT11 SYTL4 TAT TEKT1 TESPA1 TEX12
TMEM176A TMEM176B TMEM40 TRHR TRIML2 TTLL6 UGT1A7 USP26 VAV2 VN1R1 VTN WDR86 WFDC6 XCR1 YKT6 ZBTB33 ZMYND10 ZNF703 ZNF705D ZNF831 ZP2
